Gene list: AB-28-BT90_1uM
Species: Homo sapiens
Database: Harmonizome dataset NIBR DRUG-seq U2OS MoA Box Gene Expression Profiles
Description: Dose=1uM, N-[3-[4-(2-fluorophenyl)piperazin-1-yl]propyl]quinoline-8-sulfonamide, Angiogenesis Inhibitors;Aquaporin 1 (AQP1) Inhibitors targeting AQP1 (Novartis, 5307948)
Link: https://pubchem.ncbi.nlm.nih.gov/compound/5307948
Set type: drug perturbation
Association: gene-drug perturbation associations by differential expression of gene following drug perturbation
Measurement: gene expression by RNA-seq

Increased expression (1):
- ABCC9 (ATP binding cassette subfamily C member 9)

Decreased expression (1):
DIDO1
